# SPHINGOSINE 1 PHOSPHATE

Organism: Homo sapiens
Source: PTMsigDB
Category: sites that change under a treatment, curated by PhosphoSitePlus

Proteins with sites that go up (6):
- AKT1 (AKT serine/threonine kinase 1): S473 up; T308 up; PMID 12963813, 16753042, 11278407, 14657000, 12181443
- GSK3B (glycogen synthase kinase 3 beta): S9 up; PMID 16339142, 12181443
- MAPK1 (mitogen-activated protein kinase 1): T185 up; Y187 up; PMID 11278407, 16339142, 12181443
- MAPK3 (mitogen-activated protein kinase 3): T202 up; Y204 up; PMID 12963813, 11278407, 16339142, 12181443
- PTK2 (protein tyrosine kinase 2): Y576 up; PMID 14656986, 12482769
- PXN (paxillin): Y118 up; PMID 12482769, 26697169
